Perturbed factor: GRHL2 (DataSet_01_289)
Species: Homo sapiens
Database: KnockTF
Method: differential expression after knockdown or knockout of a transcription factor or cofactor; direction is not given

Most changed genes, in the source's order (500):
EPCAM GALNT5 CCDC80 GLS F2R CRYBG1 EFEMP1 F2RL2 CCDC88A DRAM1 SNAR-B1 CFH FGF2 UACA CCN2 ANKRD50 DSG2 GOLIM4 SNX7 VIM CUL4B TACSTD2 TFPI ESM1 TYMS
PLK2 BIRC3 EXT1 DUSP10 LAPTM4A SCARNA9 CALU THBS1 TOP2A LOC727896 FN1 RTKN2 CDK17 PRDX6 DCDC2 MYBL1 SCEL MYO6 ERLIN1 LCN2 MIR663B DSC2 CALR RECQL UTRN
ARRDC3 SPP1 N4BP2 PGM3 LOC645166 CKAP2L FCHSD2 FMNL2 SENP7 LARS1 UCA1 ATL2 SAA1 SRGN GPX8 MYEF2 DST ATF2 RMRP PAIP2 IMPACT TMX3 SESTD1 COX7C AMZ2
TMSB10 TIA1 LCP1 PLS1 TRIM37 NFIB ANKRD13A MT1X PGAP1 GALNT1 RRAS2 POGLUT3 USPL1 KLK5 TFPI2 RPS5 ZC3H7A LPGAT1 CUL5 RAB11FIP2 CPA4 SH3BGRL2 TMOD3 USP53 CKAP2
APLP2 MAMDC2 HSPH1 MME SLIT2 EDIL3 TRAM2 MIR1229 PSIP1 EEA1 ARL13B CADM1 NRIP1 GPR87 HEBP2 HSDL2 EID1 GGCT RRAGD ARL2BP ZC3H8 CCDC82 WTAP IFI44 RAD23B
UAP1 CAPN7 RHOT1 THOC2 KITLG C18orf54 ENPP1 HELZ SLBP NUCKS1 GOLGB1 ANXA3 EIF5A2 PKD2 IGFBP7 MIB1 S100A10 MAP1B CALCA DDX5 SNIP1 TMEM87B RELCH THRAP3 PIBF1
RRP15 TP53INP1 KIF5B AK5 XPR1 USP48 DDX21 TRIM44 CAMK2N1 CAPRIN2 SRSF4 PCMTD1 GEN1 SRP14 DPYD SYAP1 IVNS1ABP RASSF8 RDH10 ESRP1 GLCE FNIP1 RPAP2 SACM1L STX2
HLTF SKA2 SNAR-I SMC6 CMAS RRM2B MIR1238 TOMM5 MET DPY19L4 ACAA2 DMTF1 KRT81 AXL TRA2B DEMA1 CGGBP1 MTF2 SRPK2 SREK1 HSPA9 EPS15 CCDC14 FIGN CAMK2D
CYB5R2 PSG6 CAVIN2 LRPPRC RPRD1A RNF6 MALAT1 POMP MTIF2 AASS PRRG1 CHD9 MACC1 DCLK1 TWSG1 MARVELD2 CFDP1 OSTF1 TTC14 IPMK LUC7L3 UBE2L3 ZNF841 PDCL3 FBN2
CRIM1 RBM39 KAT2B HMGCS1 SP140L NIN FN3KRP FSTL1 LY75-CD302 SERINC1 UBE2Q2 MOSPD2 OGFRL1 GSTP1 CYBRD1 ARHGEF35 LOC389765 TXNL4B WDR41 OTUD1 SKIL NCEH1 ZKSCAN3 GALNT3 GLG1
ANKRD40 LMNB1 LCORL NSA2 YTHDC2 THOC7 CLIC4 C5orf15 MECOM CCNG1 TPM2 SYNGR2 RPL36 MIR1908 PHLPP1 HBS1L CLK3 MRPS28 CHPT1 IFIT1 EHD4 TBL1XR1 DCAF7 MSN CDC50A
MBNL2 SWAP70 CREBBP STYX MIR1281 KNTC1 POT1 VPS13C TARS1 PRPF38B MRPS10 CXCL16 PAPOLG DDX47 STEAP4 SETX HEG1 DEPDC1 ADAM10 TRIM25 EMP1 MTCH2 MPHOSPH6 MRPL19 LBR
CA2 ISCA2 ERG28 PLGLA LIN7C WDR35 SESN1 ARL6IP1 TM9SF2 UGDH SQLE TNIK CBX1 S100A11 GPD1L RBL1 AHR XRN1 FHOD3 ARL6IP5 CENPN CASK VPS41 CWC22 FOXC1
MIR622 ANKRD1 ZNF836 RPL36AL LRP12 TMED5 DDX19A NKTR LINGO4 ATP5MK IARS1 CLDN1 ACTR3B CKAP5 MPHOSPH9 CEP350 RALA IREB2 IGFBP6 LAPTM4B PHTF1 RB1CC1 DIAPH3 MDM4 MXRA7
HABP4 ATF1 SRGAP1 UBA6 ACSL4 HNRNPUL1 RLF CDC50B UBL4B CCNE2 PSAT1 DOCK4 ZBTB11 NDFIP2 VGLL1 PTBP2 EHF STK17A MFAP1 DHX32 MRPS17 LEMD3 ZEB1 C19orf33 EEF1G
PDCD4 LYRM1 NOP10 YEATS4 ODF2L LZIC DDX52 TOM1L1 NOG MPDZ RAD54B KLC1 NOLC1 ASNSD1 SNAR-D RPL21P28 ARHGAP11B ZNF354A SCAMP1 CSPP1 TDG ODC1 FBXO22 CRLS1 UMPS
ARFGEF1 FGF5 ARGLU1 IAH1 APEX1 YAP1 C1orf21 DDX50 KCTD14 SEC23A DLD SDC4 SMAD4 NOMO2 TIMM23 TMEM60 VIRMA MIR541 OCLN SAMD9L FMR1 RAD51AP1 OCIAD2 SDAD1 ENG
UPF2 CSTB MON2 MYO10 ARHGAP24 RANBP6 GFRA1 HPS3 TAB3 FIP1L1 LSG1 BRD4 CUL1 OCIAD1 UBE2G1 MADCAM1 CLDN6 UBE2D1 SERINC3 FBXO9 DHX40 KRTCAP3 COX6A1 AKTIP CHD1L
SH3GLB1 PRRC1 TOP1 SRRM2 SCD5 C6orf62 TBCD MIR148A DARS1 DDX17 AQR LSR PNMT CXCL2 BMAL2 EXOC1 NUDCD1 GGTLC2 LRRC42 NBN RBM26 PLS3 NRP2 ERRFI1 UBE2T
GSK3B SERF1A ANXA5 TXNDC17 PRPF38A ANXA6 SETD7 SRSF7 ARHGAP29 GBP4 FBXO8 PF4 CD200 PFDN5 DPY19L1 TES ATOH1 ADAM17 UBAP2L ZNF267 RPS11 HEATR6 MAP1LC3B2 MAP7 FOXD1
